Organism: Homo sapiens
Source: Enrichr library LINCS L1000 Chem Pert
Set type: genes differentially expressed after treatment with a drug or compound
Resource: https://clue.io/

Up-regulated or higher (116):
- GSN (gelsolin)
- CDK19 (cyclin dependent kinase 19)
- SRGN (serglycin)
- H1-0 (H1.0 linker histone)
- HBP1 (HMG-box transcription factor 1)
- ANKRA2 (ankyrin repeat family A member 2)
- RND3 (Rho family GTPase 3)
- MAFF (MAF bZIP transcription factor F)
- RNMT (RNA guanine-7 methyltransferase)
- CPD (carboxypeptidase D)
- IFITM2 (interferon induced transmembrane protein 2)
- NEBL (nebulette)
- CELSR1 (cadherin EGF LAG seven-pass G-type receptor 1)
- PJA2 (praja ring finger ubiquitin ligase 2)
- HCLS1 (hematopoietic cell-specific Lyn substrate 1)
- MXI1 (MAX interactor 1, dimerization protein)
- RNF44 (ring finger protein 44)
- CFB (complement factor B)
- CLDN4 (claudin 4)
- USP34 (ubiquitin specific peptidase 34)
- GCC2 (GRIP and coiled-coil domain containing 2)
- YPEL5 (yippee like 5)
- CALCOCO1 (calcium binding and coiled-coil domain 1)
- SMAD3 (SMAD family member 3)
- ELF3 (E74 like ETS transcription factor 3)
- EIF1AY (eukaryotic translation initiation factor 1A Y-linked)
- FN1 (fibronectin 1)
- IGBP1 (immunoglobulin binding protein 1)
- STAT6 (signal transducer and activator of transcription 6)
- TNFSF10 (TNF superfamily member 10)
- POLR1D (RNA polymerase I and III subunit D)
- RPS4Y1 (ribosomal protein S4 Y-linked 1)
- CD46 (CD46 molecule)
- DDX3Y (DEAD-box helicase 3 Y-linked)
- IFITM1 (interferon induced transmembrane protein 1)
- H2AC6 (H2A clustered histone 6)
- SELENOP (selenoprotein P)
- SECISBP2L (SECIS binding protein 2 like)
- AAMDC (adipogenesis associated Mth938 domain containing)
- RNASE4 (ribonuclease A family member 4)
- HMG20B (high mobility group 20B)
- MVP (major vault protein)
- HES1 (hes family bHLH transcription factor 1)
- HMOX1 (heme oxygenase 1)
- CDKN1B (cyclin dependent kinase inhibitor 1B)
- LGALS8 (galectin 8)
- NR4A2 (nuclear receptor subfamily 4 group A member 2)
- SCNN1A (sodium channel epithelial 1 subunit alpha)
- SOS2 (SOS Ras/Rho guanine nucleotide exchange factor 2)
- KLHL24 (kelch like family member 24)
- RAPGEF2 (Rap guanine nucleotide exchange factor 2)
- UBE2B (ubiquitin conjugating enzyme E2 B)
- H2BC21 (H2B clustered histone 21)
- ZNF277 (zinc finger protein 277)
- CCDC28A (coiled-coil domain containing 28A)
- DCN (decorin)
- CCNG2 (cyclin G2)
- ETHE1 (ETHE1 persulfide dioxygenase)
- IFITM3 (interferon induced transmembrane protein 3)
- PRSS8 (serine protease 8)
- LRP10 (LDL receptor related protein 10)
- PGGHG (protein-glucosylgalactosylhydroxylysine glucosidase)
- MLPH (melanophilin)
- FOXO4 (forkhead box O4)
- PLPP3 (phospholipid phosphatase 3)
- SPRED2 (sprouty related EVH1 domain containing 2)
- EXPH5 (exophilin 5)
- HECA (HECA ribonucleoprotein granule regulator)
- SOX4 (SRY-box transcription factor 4)
- TPP1 (tripeptidyl peptidase 1)
- SQSTM1 (sequestosome 1)
- DACH1 (dachshund family transcription factor 1)
- WFDC2 (WAP four-disulfide core domain 2)
- DNAJB2 (DnaJ heat shock protein family (Hsp40) member B2)
- NOP53 (NOP53 ribosome biogenesis factor)
- ORAI3 (ORAI calcium release-activated calcium modulator 3)
- RAB31 (RAB31, member RAS oncogene family)
- MAN2A1 (mannosidase alpha class 2A member 1)
- INSR (insulin receptor)
- RBM47 (RNA binding motif protein 47)
- BCAM (basal cell adhesion molecule (Lutheran blood group))
- CBLB (Cbl proto-oncogene B)
- LXN (latexin)
- PBXIP1 (PBX homeobox interacting protein 1)
- SAT1 (spermidine/spermine N1-acetyltransferase 1)
- GDF15 (growth differentiation factor 15)
- EGFR (epidermal growth factor receptor)
- ALDH3A2 (aldehyde dehydrogenase 3 family member A2)
- CD55 (CD55 molecule (Cromer blood group))
- PLEKHA5 (pleckstrin homology domain containing A5)
- LAMP2 (lysosome associated membrane protein 2)
- ABCA1 (ATP binding cassette subfamily A member 1)
- COL4A5 (collagen type IV alpha 5 chain)
- N4BP2L1 (NEDD4 binding protein 2 like 1)
- GRN (granulin precursor)
- ANKRD36B (ankyrin repeat domain 36B)
- CYTH1 (cytohesin 1)
- ERBB3 (erb-b2 receptor tyrosine kinase 3)
- RTN2 (reticulon 2)
- NBR1 (NBR1 autophagy cargo receptor)
- CAMLG (calcium modulating ligand)
- KDM5D (lysine demethylase 5D)
- GOLGB1 (golgin B1)
- KLHDC2 (kelch domain containing 2)
- JADE2 (jade family PHD finger 2)
- AZGP1 (alpha-2-glycoprotein 1, zinc-binding)
- SEMA4C (semaphorin 4C)
- ERBB4 (erb-b2 receptor tyrosine kinase 4)
- TIMP3 (TIMP metallopeptidase inhibitor 3)
- H2AC25 (H2A clustered histone 25)
- GADD45B (growth arrest and DNA damage inducible beta)
- EFNA1 (ephrin A1)
- SOX9 (SRY-box transcription factor 9)
- HSPA1A (heat shock protein family A (Hsp70) member 1A)
- ABHD4 (abhydrolase domain containing 4, N-acyl phospholipase B)
- GLUL (glutamate-ammonia ligase)

Down-regulated or lower (121):
PGM1, ICMT, POLA2, SKP2, TIPIN, CA2, CENPU, BOP1, DDIT4, STRA13, ACTG2, AK4, TGFA, SNRPF, NRG1, RFC5, BAG2, BNIP3, ANP32E, SCD, PCDH9, CDC7, FEN1, TYMS, PPARG,
MCM10, PAICS, SMC1A, FABP5, HPRT1, SNRNP25, SRM, MMP12, CD36, C1QBP, GPI, AMMECR1, MRTO4, UCHL3, TUBB6, CDC20, MCM4, PLN, NPY1R, GAL, PPIF, MCM3, SFN, MYBL1, RFC3,
SRPRB, AKR1C3, LRRC59, MELK, UCHL1, NUP93, RFC2, SLC4A4, PROM1, TFDP1, SNX10, VRK1, GINS1, GINS2, TRIP13, ZWINT, H4C3, GREM1, XIST, PNP, CYCS, GSTM3, IFRD2, WDR77, TUBG1,
ENO1, DTL, NOLC1, HELLS, SDC2, NME1, AKR1B10, MTCH2, PFKP, SSBP1, MCM7, CTPS1, PSMC3, CDC45, MRPL42, LPL, MAK16, PPP3CA, ATF5, SLC26A2, PLOD2, P2RX5, SFPQ, NTRK2, MYBL2,
SFRP1, TMEM47, PARP2, LAPTM4B, MCAM, CSE1L, TFRC, CCT2, IGFBP5, CYP1B1, RRM2, MRPL12, SLC43A3, NPR3, CDC25A, ALDOC, LRP8, CDC6, JPT1, PGK1, RIOX2

Set: LJP006 BT20 24H-OSI-027-3.33
